Rottlerin
Homo sapiens, Enrichr library LINCS L1000 Chem Pert Consensus Sigs

Set type: genes differentially expressed after treatment with a drug or compound
Resource: https://maayanlab.cloud/sigcom-lincs/#/Download

Up-regulated or higher (237):
ACBD3, ADAMTS5, ADK, AIMP2, ANK2, ANKRA2, ANXA10, APOLD1, AREG, ARFGAP3, ARHGEF2, ARL1, ARMCX3, ASNS, ASS1, ATF3, ATF4, ATF6, AZIN1, BBX, BCAT1, BET1, BEX1, BHLHE41, C7,
CANX, CAPRIN2, CBS, CCL20, CCNB1IP1, CDC20, CDK4, CDKN1B, CEACAM1, CEACAM5, CEBPG, CHAC1, CLCA4, CNPY3, COG5, COL3A1, COL6A1, COL6A2, COL6A3, CRABP1, CRABP2, CREB3L2, CRISPLD2, CSGALNACT2, CTH,
CXCL12, CXCL2, CXCL8, CYCS, DCN, DDIT3, DDIT4, DDR2, DDX21, DDX3Y, DLK1, DNAJA3, DNAJB9, DNAJC12, DOK5, EDEM1, EEF1AKMT3, EEF1E1, EIF1, EIF1AY, EIF4EBP1, ELOVL6, ENPP1, EREG, ESR1,
F3, FAM107A, FAM120A, FKBP11, FKBP14, FOXJ3, G0S2, GAS7, GDF15, GFPT1, GFPT2, GNAI1, GNL3, GOLGA3, GOLT1B, GOT1, GPM6B, GPX7, GSDME, GSTO1, GTPBP2, HAS2, HAX1, HERPUD1, HLA-DRA,
HMOX1, HSPA13, HSPA5, IER3, IFITM1, IFITM2, IFITM3, IFRD1, IL1A, IL6, INHBE, INSIG1, KDELR3, KDM5D, KDSR, KLF6, KLHDC2, KRT23, LARP6, LIF, LRRC17, MBP, MFAP4, MME, MOCOS,
MRPS16, MSMO1, MT1E, MT1F, MT1G, MT1H, MT1HL1, MT1M, MT1X, MT2A, MTHFD2, MYC, NAMPT, NEBL, NFASC, NFIL3, NOLC1, NPIPB3, NR1D2, NR2F6, NTRK2, NUCKS1, NUPR1, P2RX5, PCK2,
PCOLCE, PDGFRA, PEG3, PER1, PHGDH, PHLDA1, PI3, PLAT, PLIN2, POPDC3, PRMT3, PRNP, PSAT1, PSPH, PTGDS, PTN, PTPRZ1, PTX3, PYCR1, RABGGTB, RBM34, RCAN1, RCN1, RHOBTB3, RHOH,
RIOX2, S100A14, SCG2, SEC24D, SERPINB1, SERPINB2, SH3BGR, SHMT2, SLC1A5, SLC2A10, SLC35G2, SLC38A1, SLC38A2, SLC39A14, SLC3A2, SLC7A1, SLC7A11, SLC7A5, SPARC, SPINK1, SPOCK2, SPRR3, SPRY2, SQSTM1, SRPRB,
SRPX2, SSPN, SSR1, SSR3, STC2, STEAP1, SUPT3H, TAF9, TBC1D15, TCEA1, TFG, TGIF1, THBS2, TMED7, TMEM176A, TMEM176B, TNFAIP6, TNFRSF10B, TOMM20, TP53, TRIB3, TRMT11, TSC22D3, TUBB2B, UAP1,
UCK2, UPP1, VAT1, VDAC2, VEGFA, WIPI1, XBP1, XPOT, YIF1A, ZFHX4, ZIC1, ZNF451

Down-regulated or lower (239):
LDOC1, PLA2G15, ZSCAN31, SPINT2, DEGS1, IP6K2, HSPA2, FCER1A, TPM1, HOXB2, DNAJA1, FAM13A, DGKZ, RHOB, HMG20B, TGFBI, TLE4, LBH, TUBA4A, OBSL1, TMEM164, DMD, TGFB1, SLC3A1, AGR2,
ZNF512B, DUSP14, CST3, ABHD3, SDC2, SVIL, JUP, ID3, RTN3, PPM1D, PIK3R3, CD40, ATP1B1, CENPU, FAM53C, MVP, ATP6V0D1, COL4A5, PTGER4, PPP6C, EDN1, SMAD6, HOXC6, SMAD7, TSPYL4,
ALDH1A1, GPNMB, ASRGL1, STIMATE, PRSS23, NELL2, UCP2, CDS1, MAF, NEDD9, TAGLN2, TYMS, STK26, IL18, TM7SF2, ZNF185, ODAM, EFNA1, CXCL10, KDM3A, CRIP2, SPP1, QPCT, SYNGR2, MS4A3,
UBAP2, GRWD1, PLEKHF2, EPHA4, EZH2, PRKCZ, BTG2, RABEP2, CUX1, NLRP2, GNA11, MAFB, ANXA4, ERBB2, KIF20A, RGS2, MLLT3, HSPA8, CCNF, STMN1, MCM10, PHACTR2, PCLAF, HOXB7, LYPD1,
VAMP8, IGSF3, NACC2, GIMAP4, NOSIP, SMC1A, LTBP3, BAG1, UBE2M, TRIM28, SIRPA, SLFN12, CLCA2, FLNA, SAMHD1, EFNA4, PRAME, CHERP, SAC3D1, NR2F2, GYS1, TMSB15A, FGF13, ALCAM, NAT1,
IGFBP2, S100A10, MAP7, TPD52L1, TRPM4, GSN, RAB4A, PSMD3, DTL, ITGA6, CXCL11, TACC3, JUNB, HSPH1, FGD6, NRGN, TGFA, LAMA5, SOCS1, NXF1, BSG, CAPNS1, ABCC5, FASTKD5, BMP4,
PIEZO1, CA2, RRM2, EPHB2, COL7A1, PDZD2, RERE, BAD, TFEC, TPSAB1, HMGN3, BTBD3, AKT1, TPSB2, ARID4B, PTMS, HBB, CDC25A, RTL8C, TOB2, UBE2S, PRKACB, SPOCK1, ZWINT, LIMK2,
FUCA1, TGM2, GPX3, BASP1, GATA2, ID1, TMEM106C, CADM1, NEDD4L, KRT17, ADM, MSRB1, HSPA1A, AMACR, SMTN, HSPB1, CXCL9, BCL3, PKM, TOB1, PLK1, CKB, BIK, SYNM, NPTX2,
SGK1, PERP, SLC44A4, TENT5A, SOX4, ACTN1, PRKAR2B, DAPK1, PAK1, MRPL12, EDRF1, GPI, CETN2, CCND3, CITED2, EFNB2, SNRNP25, TOX3, ID2, DNAJB1, BAG3, PLSCR3, GDE1, CRNKL1, CAVIN1,
IDH2, NUSAP1, TNFSF10, MARCKSL1, EGLN3, FADS3, GLCE, COL4A2, MS4A6A, G6PD, RASA4, SLC12A2, ST3GAL5, FEN1
